Expression In SA01 Vs VUB03 MPCs GSE7177
Homo sapiens, Enrichr library HDSigDB Human 2021

Study: GSE7177
Set type: gene signatures collected for Huntington's disease research
Resource: https://www.hdinhd.org/

Genes (63):
- ZNF878 (zinc finger protein 878)
- VPS72 (vacuolar protein sorting 72 homolog)
- THOC2 (THO complex subunit 2)
- MAGT1 (magnesium transporter 1)
- PJA1 (praja ring finger ubiquitin ligase 1)
- MEG3 (maternally expressed 3)
- MMGT1 (membrane magnesium transporter 1)
- IDS (iduronate 2-sulfatase)
- PGGT1B (protein geranylgeranyltransferase type I subunit beta)
- ELP5 (elongator acetyltransferase complex subunit 5)
- SEPTIN11 (septin 11)
- CAT (catalase)
- TCEAL8 (transcription elongation factor A like 8)
- BRMS1L (BRMS1 like transcriptional repressor)
- ITGB1BP1 (integrin subunit beta 1 binding protein 1)
- NSMCE1 (NSE1 component of SMC5/6 complex)
- TAB3 (TGF-beta activated kinase 1 (MAP3K7) binding protein 3)
- NLRP7 (NLR family pyrin domain containing 7)
- TTC32 (tetratricopeptide repeat domain 32)
- NLGN4X (neuroligin 4 X-linked)
- UBQLN2 (ubiquilin 2)
- ZNF518B (zinc finger protein 518B)
- CTSF (cathepsin F)
- DDX3Y (DEAD-box helicase 3 Y-linked)
- MUC3A (mucin 3A, cell surface associated)
- NLGN4Y (neuroligin 4 Y-linked)
- CRYBB2 (crystallin beta B2)
- GSPT2 (G1 to S phase transition 2)
- ATP5PO (ATP synthase peripheral stalk subunit OSCP)
- MCTS1 (MCTS1 re-initiation and release factor)
- SOD3 (superoxide dismutase 3)
- MUC3B (mucin 3B, cell surface associated)
- RPS26P11 (ribosomal protein S26 pseudogene 11)
- NLRP2 (NLR family pyrin domain containing 2)
- KDM5D (lysine demethylase 5D)
- HELQ (helicase, POLQ like)
- PIR (pirin)
- TOB1 (transducer of ERBB2, 1)
- TXLNG (taxilin gamma)
- RPA1 (replication protein A1)
- TSHZ3 (teashirt zinc finger homeobox 3)
- EIF1AX (eukaryotic translation initiation factor 1A X-linked)
- UBA52 (ubiquitin A-52 residue ribosomal protein fusion product 1)
- JADE3 (jade family PHD finger 3)
- RPS26 (ribosomal protein S26)
- PKIB (cAMP-dependent protein kinase inhibitor beta)
- RPS4X (ribosomal protein S4 X-linked)
- TSPYL5 (TSPY like 5)
- RTN2 (reticulon 2)
- RBM46 (RNA binding motif protein 46)
- USP9Y (ubiquitin specific peptidase 9 Y-linked)
- PDHA1 (pyruvate dehydrogenase E1 subunit alpha 1)
- EIF1AY (eukaryotic translation initiation factor 1A Y-linked)
- DPF2 (double PHD fingers 2)
- TRIM61 (tripartite motif containing 61)
- RAB9A (RAB9A, member RAS oncogene family)
- THSD4 (thrombospondin type 1 domain containing 4)
- SNAP29 (synaptosome associated protein 29)
- MAST4 (microtubule associated serine/threonine kinase family member 4)
- RWDD2B (RWD domain containing 2B)
- COX7B (cytochrome c oxidase subunit 7B)
- MED14 (mediator complex subunit 14)
- HMG20B (high mobility group 20B)
